BRD-K12336887
Homo sapiens, Harmonizome dataset LINCS L1000 CMAP Chemical Perturbation Consensus Signatures

Set type: small molecule perturbation
Association: gene-small molecule associations by differential expression of gene following small molecule perturbation
Measurement: gene expression by L1000 assay

Increased expression (290):
GUCY1A2 ANKRD36BP2 GPR45 TAS2R4 NEUROD4 MORC1 STXBP2 NINJ2 MATN3 LINC02249 URB2 HES2 MAML3 EPM2A ZNF236 GPR32 PDLIM1 SLC7A9 PCDHA2 ADGRE3 NBN SNCA POLR1F DGCR5 PART1
CRYGC FXN NXPE3 ACSS3 HBD UBE2D4 ZNF780B NGRN GYPE SNAPC5 GP5 GCM2 LHPP VCAM1 CDH8 ZNF197 H3-4 PKD2L2 GZMH VPS50 GALC PLXNC1 MPIG6B CACNA1S ANAPC13
CDH6 CAMKK2 SYN3 TNFSF12 SCN2B PDE12 SVIL PRPH2 MPHOSPH9 MAG OMD ANKRD27 CRYGA GMEB2 RAP2B CSF2RB PDZRN4 KNL1 KCNQ3 ZNF813 RAB33B TRMT44 LINC01587 PRKAA2 EI24
MGAT5 SETD3 APBA3 ANGEL2 UPK3A ARB2A DDO FARS2 CLCN5 DRICH1 SLC25A16 SLC44A4 SPTA1 ERICH1 BCAT2 ACVR2A STX6 ANO2 NPPA LYPD1 RPS6KC1 NPVF PDZD7 LSM14A PRAMEF12
P2RY6 NCR1 TTC27 EGOT SEC14L5 MEGF9 HAS1 NDUFAF5 OR1F1 H2AZ1 NPHS1 IDO1 LBX1 LILRA2 PCDHB11 CUTA FUT8 MOG TIMCC TTK AOAH MCMBP PPEF1 GSTM5 ENOX2
H2BC15 CORO2B ST20 CHRNA10 POLA1 KCNC2 SMPX KCND1 BRSK2 KCMF1 SMARCAL1 SMYD2 SV2C LGALS3BP AIF1 PACC1 PPBP APOBEC3B KBTBD4 KRT12 NAT8B COX16 CEP162 GRSF1 KCNA10
IFNA2 PQBP1 PSMB10 FAM168A ANOS1 KCNJ3 TNFAIP6 HRC ACTN3 SAA3P TRIAP1 ROCK2 ONECUT2 KCNH6 NHLH1 SLC25A13 LRRC17 EIF4E PFDN4 SLC17A1 RPP30 PF4 PLEKHF1 CSE1L BABAM2
CLCA3P GFI1B OLFML3 MED13L TNNT3 KRTAP1-1 ANKRD2 ACOXL GZMB BCAS3 ACTA1 CDX2 MYBPC2 JTB DOCK5 TXK DRC8 CHRNA4 DKK4 VGLL3 VSX1 FAM135A MYO1F OXT POLR3C
DCAF1 KRT16 SCGB1D1 IFT54 MYH1 CYP1A1 KCNH1 PMF1 FAT2 GLRA3 ABCB9 IKZF4 SOCS5 CALCR SCN4A CDKN2A RAB32 PRKCI KIAA1549L TEX12 ZNF142 TRIM37 NECTIN1 QPCTL IL32
EXOSC1 FUBP3 CDKL1 GUCA1B MIA2 NHP2 FCGR3B TRHR HSD17B8 TLK2 METTL18 NHLH2 CSTF1 ANKRD53 ERAP1 NABP1 GLP2R BMI1 SLC68A1 SCGN H2BC3 NT5M NEUROD1 TEAD4 NACA2
SYNCRIP NKG7 DIPK1A RBL1 CCDC88C RAB20 LIFR VAMP8 MYCL AMOTL2 PI3 TSR2 PFDN1 PPP3CC YARS2 XPA PRPF4 DGKB CAVIN3 ASMT RNASEH2B YTHDF3 NIBAN1 NACA4P ACTL6B
TNFRSF10C BRIX1 CLDN16 RDH14 TBCCD1 DYNC1LI1 CASP1 RIC8B STAG1 TMED2 THUMPD2 ULK4 WWOX SCNN1D TCTA

Decreased expression (234):
ZNF550, OR2W1, GLOD4, IQSEC2, FOXE3, CABIN1, ACRV1, ABTB2, RNF24, RPL41, TMEM248, SAV1, CALU, CLUHP3, DOCK3, PARD6A, SEC14L4, GPR162, DENND4C, AKAP9, BET1L, PFKFB4, ZNF778, PLEKHA1, CCDC30,
ODF1, SCUBE3, POM121L9P, UTP6, ZNF3, BRD4, MDH2, SEC62, ADAM5, GABRB1, TUFM, RDH16, NXPH3, RAD54L2, GPRIN2, ADRA1D, ARVCF, FCMR, WASF2, CLDN7, CWC25, PUM1, RAD50, RGP1, SEC14L1P1,
SLC25A20, ATP1B2, MTA2, AP1B1, ETHE1, TNRC6B, ZNF654, POR, SLC6A2, CLEC4M, LRRC23, CSGALNACT1, PTK2B, CLK2, ETV5, ZNF281, YBX3, GPR132, NXF2, CCR6, GRAMD1B, PI4KA, CARS1, ASPH, CYP4F12,
RALGDS, ZSWIM8, SLC35E2B, SH2D2A, GINS4, TNK2, USP16, ACTL8, CA9, CYP2C18, CENPBD2P, MUC2, ABCG1, FKBP5, ZDHHC11, UGP2, POLR2J4, GDE1, NFIC, SOSTDC1, TCIRG1, KATNIP, ZKSCAN1, SEC24B, TFDP3,
SMARCD2, N4BP2L2, CAMK2G, CD81, NCAPH, SDHB, PHKA1, NDUFV2, MCM3AP-AS1, PRPF8, ATP4A, MFSD6, KAT6A, HPCAL1, RAB3A, SON, ZNF324, GABBR1, NDUFC1, PDE8A, LOXL3, SCAMP1, CAV2, PGRMC1, MYB,
LPAR2, HIP1R, DCAF10, DCAF7, ADAMTSL4, RNFT1, H2AC25, SREBF1, LRRC36, MICAL3, GRIN2C, ZDHHC14, GDNF, VPS39, CHST5, GIT2, CACNB1, ATP2B2, NRN1, MAPK8IP3, CBL, PEX1, SLC25A5, KCNN1, PDXDC1,
CHCHD2, FRMD4A, TNPO3, RAP1GAP, MPC2, NUP62CL, ERN1, EPHB1, UBE2H, BAIAP3, DNMT1, MUSK, ARNT2, HIRA, PGAP1, FBXO4, KCNN3, CPT1A, AFF4, DLG3, ZIM2, ATP2C2, HIPK2, UBE2G2, ADAM15,
BAALC, DGKA, SIRT6, STAT2, MAPK1, TNNI3, ELAVL1, MBTD1, ZNF274, SNF8, CTSA, RPS26, KCNK7, ATRN, UFD1, PRPSAP1, AKAP17A, NCOA3, GTF2H2B, RPL7A, FCER2, DHRS9, SLC1A6, GNAI2, SIRPA,
UBE2I, RAC2, SAP30, EIF1B, STAT3, EDN3, ZNF23, HSD17B2, FGB, MYCBP, GPR37, CORO7, HMGN1, PDIA4, ITM2C, DDT, CXADR, CRLF3, LAIR1, FBXO38, SCD5, DUSP21, TMEM63A, HPX, PNMA8A,
LUC7L, LGI2, RPS13, CD5, TPP1, GFOD2, CBR1, PCMTD2, ITPR1
